Organism: Homo sapiens
Source: Enrichr library Drug Perturbations from GEO
Set type: genes differentially expressed after treatment with a drug or compound
Resource: http://www.ncbi.nlm.nih.gov/geo/

Up-regulated or higher (270):
RPL34, CCN1, ARRDC3, ARL6IP1, RPL18, HES1, OSER1, RPL19, RBM4, SMG1P5, H4C11, IRX5, LOC100129361, H3-3B, MT1F, CYCS, NUP160, SNRPA1, TATDN1, CDKN1A, GABPB1-AS1, PPP2CA, KLF10, RPS20, RPL22L1,
PTTG1, ATF3, MYL12B, H2AZ1, EIF4A2, HNRNPA0, CBX4, LINC00115, RPL26, NMD3, PLK2, SAC3D1, BRD2, MT1X, MB21D2, TOMM6, RPS25, RACK1, RPL23A, LOC220729, GNG5, PRMT6, PLEKHF2, NDUFB9, JUN,
JTB, SF3B6, SLC7A5P2, TRIAP1, COX5A, ARF6, ELOC, RPL38, NACA, MRPL49, SLC30A1, TBCC, LOC728825, RNF139, MT2A, NXT1, NME1, ASH1L-AS1, FTH1, EPR1, DKK1, PIM3, RPL35, LOC100507328, BCAS2,
NRAS, C18orf32, TXNIP, SNRPE, SF3B4, PPM1D, RPL37A, RPS27A, MIR1244-3, UTP3, RPS26, MRPL9, TAF7, RPL10A, ZNF217, TUBB4B, LINC01003, TMA7, FBXO5, ITGAE, UQCRB, MRPS18B, SRSF3, PFDN4, CNBP,
BASP1, CCDC59, TMSB4X, CEBPB, RPS29, ILF3-DT, LSM5, PHB2, MRPL36, DPM1, JPT1, EID2, NDUFAB1, CHCHD2, PSMD14, TFF1, POLR2I, IER5, SNRPD1, ZNG1A, PSMB6, MYADM, JUND, LRATD2, ATP5MK,
FAU, GTF3C6, GLRX2, TXN, ZNF595, HNRNPH1, VDAC2, MRFAP1L1, TRMT112, BTG1, RAP2B, CALM1, SNORA28, SAP18, NFKBIA, SMNDC1, ATP5ME, LAMTOR1, SLIRP, UQCC4, RPL21, GPX4, RPL27, SF3B5, OPHN1,
RPL9, MIS12, PTP4A1, PLD6, MRFAP1, SRSF2, SOX4, CDKN2AIP, MRPL11, CCNL1, ZNF281, H2AC19, IRF2BPL, C1QBP, LOC93622, WDR83OS, YWHAG, RSRC2, NCBP2AS2, ZWINT, SNORA72, SERTAD1, MRPL21, POMP, EDN1,
ILF2, KRT10, STUB1, POLE3, H2BC12, MT-ND2, NME1-NME2, RPL32, RPS15, TRIM59, RPL35A, SNRPG, IRS2, COXFA4, UQCRFS1, MIR21, CIART, TPI1, ISCU, PSMA6, CDKN1B, RAB5IF, ACTG1, GDF15, YWHAE,
ID3, HOXC6, SNHG1, ASNSD1, DDIT4, MT-ND6, RPS13, TRIR, TOB1, MT1HL1, SNRPB2, LOC100505937, THUMPD1, HMGN2, MT1H, IMPA1, RPL39, MMADHC, GTF3A, FOXA1, RBM15, DYNLL1, H3C10, IER2, NEAT1,
ZNF830, ATP5F1E, GADD45A, ERH, EXOC8, RPL36, TMEM80, JUNB, RBM8A, TIGAR, ATP5PF, ZNF12, RPL36A, EIF1, RPS27, LOC100505497, H2AC6, FABP5, VMP1, RPL30, NGRN, BANF1, PCF11, ID2B, ARRDC4,
PSMA1, RPL7, HNRNPDL, MRPS30, KLF6, PARK7, RPS23, H2AX, ARPP19, S100A11, FTH1P5, IMP4, PDRG1, MYL12A, ATF4, HSPE1, PNRC1, RPL6, LOC642361, ZFAS1

Down-regulated or lower (330):
HSPB1, NDUFA1, GAPDH, IFITM3, GET1, TMBIM6, DDX1, DDOST, TMEM205, ECHS1, RHOBTB3, IRX3, PABPC1, SUPT16H, RTN3, UBE2T, PRKAR1A, GANAB, DDB1, GTF2IP1, CANX, DHX15, USP32, H1-0, TFRC,
RPS14P3, UFD1, DCPH1, RPL13A, MDK, MYO5C, DAP3, DLST, UBC, MAPK6, DNPH1, GNB2, TRIM37, MRPS21, IER3, IFITM2, PKD1P1, NCOA4, NUP85, ARPC1A, REEP5, SNHG29, ATP6V1F, CRABP2, CSDE1,
CHST15, MLF2, RUMY4, PDCD4, BEX3, ENO1, NDUFA13, KTN1, EMP2, DSP, STARD7, CCT2, TP53, YBX1, HSPB8, NHERF1, PRDX5, BLVRB, AP2M1, SYNGR2, CBX3, MYOF, TMBIM4, PFDN5, KRT19,
ANXA6, EEF1A1, KITLG, IDI1, PLP2, LTA4H, GSE1, EEIG2, RRM2, GDI2, PKM, CPSF4, SNHG6, PRDX6, TMEM14A, SLC7A5, MAT2A, LAPTM4B, ATAD2, VDAC1, RPL7A, CERS2, CYBA, PPP1CA, NBPF15,
HMMR, HADHB, ATP5MC2, SSR2, PABPC3, PHB1, RCC2, APPBP2, MT-ND4, AARS1, H4C3, DHPS, HSP90AA1, RPS6, MTHFD1, UQCRQ, ADAR, SLC26A2, XPO1, MORC2, RPLP0, TMED10, APEX1, MLPH, SDHAP1,
LAMTOR4, CDK4, NDUFS2, IDH2, LGALS1, RPA1, RPS2, HSPA1B, TUBB, RPL8, NDUFB3, RPS3, ATP5MF, CPNE3, GET3, SRSF9, TMX1, SIAH2, NOL11, PDAP1, SHLD2, SNHG16, RPL12, HNRNPAB, CDK5RAP3,
CDH1, IARS1, LDHA, BSG, PAICS, HACD3, MCM3, ASS1, PMPCB, DNAJA1, CD9, PTGES3, TOP2B, GINS1, TMED2, PPP1CC, RBBP7, HK1, MRPL15, EEF2, DHCR7, DCAF6, RPL13AP6, NBPF14, HEATR6,
SNRPB, TKT, DEK, SLC25A6, PABPC4, DYNLT1, NUP107, PTMA, SEM1, HSPA1A, EEF1G, CDC37, PAXIP1, NOP58, TSKU, RPS9, NCOA3, SLC39A6, FDFT1, STAU1, PSAP, PFKM, ATP5MG, NONO, OAZ1,
CETN3, FBP1, PRDX1, SLC38A2, NPM1, BCAP31, HOOK2, CD63, EIF3H, ALG8, GFRA1, RNPEP, EEF1A2, HSBP1, IMPDH2, CLDN3, HADHA, APLP2, NDUFV2, SNRPD3, PDCD10, RPL29, MYC, TAGLN2, EIF3E,
CLDN7, BRIP1, MCM2, NUP37, INSIG1, NUCKS1, PUS7, TRIM33, EIF4A3, UQCRC2, GNL3, RPL18AP3, SPCS2P4, SEMA4C, SPPL2A, SEMA3C, ATIC, RAN, KPNA2, GABARAPL2, ACLY, C2CD5, HSP90B1, SULF2, ATP5F1B,
HNRNPA3, SCD, MEPCE, PEDS1-UBE2V1, HSPA8, DDR1, RPL23, FTL, ETFA, HSP90AB1, JAGN1, NPEPPS, EEF1B2, CTNNA1, STIP1, AHSA1, NBPF11, CLIC1, HSPD1, CAPNS1, NAP1L1, UQCRH, GRHL2, SPINT2, WAC-AS1,
HMGB1, XBP1, HMGN1, SF3B1, COX6B1, RPN2, LYSMD2, ALYREF, KRT18, S100A10, QARS, GATA3, MGAT4B, DARS2, SDHA, GNAS, IARS2, EIF3CL, PTMAP5, SYPL1, PRPF19, PSMC3, RARS1, KRT8, ESRP1,
RPS6KB1, GLO1, KLHDC3, SLC38A1, NELFCD, ARCN1, CCND1, UNG, BAG3, GPI, TPX2, LOC440434, TM9SF2, PPP4C, CYFIP1, PPIA, MT-ND3, SETP4, NPTN, CLTC, SYAP1, POLR2E, EIF2S3, EIF4B, PDIA6,
MCM7, HMGB3, RPL3, PPA1, DHTKD1

Set: sangivamycin (NSC 65346) 14978 human GSE13477 sample 2504
Study: GSE13477
